Organism: Homo sapiens
Source: Harmonizome dataset Carcinogenome Chemical Perturbation Carcinogenicity Signatures
Set type: small molecule perturbation
Association: gene-small molecule perturbation associations by differential expression of gene following small molecule perturbation
Measurement: gene expression by L1000 assay

Increased expression (37):
CCDC85B, BACE2, E2F2, ADRB2, NUDT9, MAMLD1, INPP4B, CXCL2, P4HTM, EPHB2, ABCC5, PRR15L, HDGFL3, CSK, ZNF589, CHN1, JADE2, NUP133, ASCC3, KLHL9, TIAM1, DCUN1D4, NOTCH1, MAP7, ZBTB18,
HOXA10, CYCS, CHMP6, HMGCR, SSBP2, UBR7, PTN, PIH1D1, RRAGA, HEBP1, ILK, CEND1

Decreased expression (20):
ST6GALNAC2 NGRN IARS2 ARID5B CDC20 DCK SLC35F2 LOC124907782 ANKRD10 SNX11 OXA1L SPAG4 FGFR4 NCK2 TBC1D31 GGNBP2 NRDC CENPX DHRS7 MAP2K5

Gene list: CRCGN014_HEPG2_3H:E01
[(phosphonomethyl)amino]acetic acid compound with 2-propanamine (1:1) 20.45 um perturbation at 3 h in HEPG2 (Carcinogenome)
